Organism: Homo sapiens
Source: Enrichr library LINCS L1000 Chem Pert
Set type: genes differentially expressed after treatment with a drug or compound
Resource: https://clue.io/

Up-regulated or higher (156):
AAK1, ACTG1, ADAM11, ADH5, AGRN, AKAP8L, AKAP9, AKR1B1, ALDH3A1, ALPK3, AMACR, AMPD1, AMPD2, ANGPTL2, ANKRA2, AOX1, AP1S1, AP2S1, APOC1, APOE, ARHGEF10, ARID1A, ARIH2, ASAP2, ASGR2,
ASRGL1, ATP13A1, ATP2C1, ATP6V0E1, ATRX, ATXN1, ATXN2L, AURKA, BAG4, BBX, BDH2, BHLHE40, BHMT, BRCA2, BSPRY, C11orf71, C1orf56, C5, CA4, CACNG4, CACNG5, CALU, CAPN10, CCDC25, CCDC59,
CCL25, CCND1, CCR9, CD33, CDC42, CDC42SE1, CDH3, CDK13, CDV3, CEACAM7, CELF3, CEP104, CHAF1B, CLEC4A, CLN8, CNTN1, COL1A1, CRTC3, CRY2, CSF2RA, CTBP1, CTF1, CTSS, DDR2, DERA,
DICER1, DNTTIP2, DPT, DVL1, ECD, EIF1AX, EIF4B, ELF5, ESR1, EZH2, FAM149B1, FAM153A, FBL, FBXL12, FBXO9, FGFR1, GJB3, GSN, H2BC8, HAUS5, HCFC2, HDAC6, HDGFL3, HEG1, HEY1,
HGD, HIGD1B, HIGD2A, HK2, HNF4G, HNRNPAB, HSP90B1, HSPB1, HSPH1, IGHM, IKBKB, IKBKE, ITGB3BP, JTB, KANSL2, KHDRBS1, KIF1C, KIF5C, KNL1, KXD1, LRRC14, LSM14A, MELK, MLX, NABP1,
NALF1, NFATC3, NFKBIE, NOX4, NREP, NUP62, PHGDH, PLCB3, PMAIP1, PPCDC, PRCP, PRPF18, PTK2B, PTMA, RAD50, REEP5, RFC2, RUVBL1, SFRP1, SH3BP5, SLC19A4P, TAF1A, TAF1D, TAF4, TBC1D9B,
TCL6, TJAP1, TRIM13, UBE2C, UBQLN2, ZNF586

Down-regulated or lower (67):
- EGFR (epidermal growth factor receptor)
- CALM1 (calmodulin 1)
- APC (APC regulator of Wnt signaling pathway)
- CHRNE (cholinergic receptor nicotinic epsilon subunit)
- ETF1 (eukaryotic translation termination factor 1)
- ABCE1 (ATP binding cassette subfamily E member 1)
- AFF3 (ALF transcription elongation factor 3)
- ELK1 (ETS transcription factor ELK1)
- COMT (catechol-O-methyltransferase)
- GNS (glucosamine (N-acetyl)-6-sulfatase)
- CASP3 (caspase 3)
- ANAPC5 (anaphase promoting complex subunit 5)
- DNPH1 (2'-deoxynucleoside 5'-phosphate N-hydrolase 1)
- TOX4 (TOX high mobility group box family member 4)
- CNTNAP1 (contactin associated protein 1)
- DSP (desmoplakin)
- CSGALNACT2 (chondroitin sulfate N-acetylgalactosaminyltransferase 2)
- H2AC6 (H2A clustered histone 6)
- AP3S2 (adaptor related protein complex 3 subunit sigma 2)
- NR0B1 (nuclear receptor subfamily 0 group B member 1)
- MAPKAPK2 (MAPK activated protein kinase 2)
- TRMO (tRNA methyltransferase O)
- BRD3OS (BRD3 opposite strand)
- NUP133 (nucleoporin 133)
- OR10J1 (olfactory receptor family 10 subfamily J member 1)
- DPY19L2P2 (DPY19L2 pseudogene 2)
- PCLAF (PCNA clamp associated factor)
- TOR1AIP1 (torsin 1A interacting protein 1)
- ATP5MG (ATP synthase membrane subunit g)
- ARID5B (AT-rich interaction domain 5B)
- C1orf54 (chromosome 1 open reading frame 54)
- ADD3 (adducin 3)
- CDKL3 (cyclin dependent kinase like 3)
- CHD3 (chromodomain helicase DNA binding protein 3)
- AFM (afamin)
- CD86 (CD86 molecule)
- LYRM1 (LYR motif containing 1)
- DCAF7 (DDB1 and CUL4 associated factor 7)
- LSR (lipolysis stimulated lipoprotein receptor)
- BLMH (bleomycin hydrolase)
- CCDC88A (coiled-coil and HOOK domain protein 88A)
- NR0B2 (nuclear receptor subfamily 0 group B member 2)
- HNRNPH2 (heterogeneous nuclear ribonucleoprotein H2)
- ELK4 (ETS transcription factor ELK4)
- CEP97 (centrosomal protein 97)
- ADRA1A (adrenoceptor alpha 1A)
- DNASE2 (deoxyribonuclease 2, lysosomal)
- CTDSP1 (CTD small phosphatase 1)
- SLF2 (SMC5/6 complex localization factor 2)
- CDK2 (cyclin dependent kinase 2)
- HBS1L (HBS1 like translational GTPase)
- ADAM22 (ADAM metallopeptidase domain 22)
- KNOP1 (lysine rich nucleolar protein 1)
- APRT (adenine phosphoribosyltransferase)
- TUBB6 (tubulin beta 6 class V)
- DUSP3 (dual specificity phosphatase 3)
- CD8A (CD8 subunit alpha)
- TP53BP1 (tumor protein p53 binding protein 1)
- FEV (FEV transcription factor, ETS family member)
- CHKA (choline kinase alpha)
- NOS2 (nitric oxide synthase 2)
- MBNL1 (muscleblind like splicing regulator 1)
- API5 (apoptosis inhibitor 5)
- APOA1 (apolipoprotein A1)
- RRN3 (RNA polymerase I transcription factor RRN3)
- PRKCI (protein kinase C iota)
- JMJD6 (jumonji domain containing 6, arginine demethylase and lysine hydroxylase)

Set: CPC020 HA1E 6H-BRD-A83124583-10.0
